# geldanamycin-1008

Organism: Homo sapiens
Source: Harmonizome dataset CMAP Signatures of Differentially Expressed Genes for Small Molecules
Set type: small molecule perturbation
Association: gene-small molecule associations by differential expression of gene following small molecule perturbation
Measurement: gene expression by microarray

Increased expression (100):
ADAM19, ANGEL2, ARK2N, ASPH, BAG2, BTN2A2, CA11, CCDC9, CCNG2, CD6, CENPO, CHORDC1, COPA, CRELD2, CSRP2, CYLC1, CYP2A6, DGCR11, DNAJA1, DNAJB1, DNAJB4, DNAJC12, DNAJC3, DSPP, EDEM1,
ERP44, FGFR2, FKBP14, FLJ11292, FNDC3A, FNDC3B, FXR1, GBP1, GFPT1, GLRX, HERPUD1, HMGCS1, HSP90B1, HSPA13, HSPA1A, HSPA4, HSPA4L, HSPA5, HSPA6, HSPH1, HYOU1, KHDRBS2, KPNA5, LMAN1, LPIN1,
LPP, MANF, MAPK14, MBNL2, MCL1, MDM2, MGAT2, MLLT11, NAP1L2, NIPAL2, P4HA2, PDIA4, PJA2, PLA2G3, PLCB1, PLEKHS1, POPDC3, PRSS16, RAB6A, RCAN1, RGS2, RNASE4, RPS3A, SDF2L1, SEC24D,
SEL1L, SLC1A4, SLC26A2, SLC5A3, SLC7A1, SLC7A11, SNAP23, SP100, SRPRA, SSR1, STIP1, TES, TIAM1, TMED7, TMEM50B, TNFSF9, TSPYL2, TXNIP, ULBP2, WDR1, WIPI1, XIAP, ZNF165, ZNF227, ZNF329

Decreased expression (99):
PUS1 PTPRU TDRD7 TSEN2 RIPOR1 TBL3 FJX1 MCM3AP-AS1 TTLL12 SMAD7 CYP1A1 RHBDF2 PLCXD1 P2RY2 PLEKHM2 TSKU PPRC1 ZBED1 NDST2 DNMBP PACSIN3 ID1 ECHDC3 SETD6 MED22
KRT8P12 C6orf47 ZNF580 C1orf35 ZC3H12A TBCC DIP2A KLF11 ZMAT5 PTCD2 SIRT2 COCH PRKCD RBL1 CHAC1 ACKR3 SLC22A5 ZFTA KLF10 HOXC11 FHOD1 ZNF239 DDX31 PGP DUSP8
RGS16 ESRP2 TSPO GPRC5C POLR1G NFKBIA HSPBAP1 AOPEP PCF11 ZBTB24 SPATA2L SLC25A28 INF2 PHLDA3 LRFN4 MT1HL1 SH2B2 GPR19 EGR3 FRAT2 PGPEP1 BCL11B RASSF1 ATF3 GFOD1
MYC THOP1 ZXDC MKNK1 FOXC1 TRAPPC12 MNT LIG4 ANKEF1 CLMN RIBC2 RBM38 IER2 TRIM45 CIAO3 INTS7 BIK BACE1 IRX5 CSTF3 TMSB15B ST3GAL1 CTNNBL1 SMPD2
